Tlr7 Agonist Increase Mobilization GSE163600 1
Mus musculus, Enrichr library RNAseq Automatic GEO Signatures Mouse

Study: GSE163600
Set type: genes differentially expressed between conditions of a GEO RNA-seq study

Up-regulated or higher (249):
Actn1, Adam11, Adam23, Adam8, Adap1, Adcy6, Adgrg6, Adora2a, Aebp2, Agrn, Ankrd33b, Anxa3, Apobec3, Arhgef40, Arpin, Art2a, Dok1, Asb2, Atox1, Atp11a, Avpi1, B2m, Basp1, Bcl2a1a, Bcl2a1b,
Bcl2a1d, Bcl2l14, Birc2, Cabp4, Cacnb3, Carinh, Castor2, Catsperg1, Cblb, Cc2d2a, Ccl5, Ccnd2, Ccr7, Cd1d1, Cd200, Cd274, Cd300lf, Cd72, Cdc42ep3, Cdon, Cfb, Cflar, Clu, Cpne2, Csf2rb2,
Csrnp1, Csrp1, Cxcl16, Ddx60, Dhx58, Dnase1l3, Dock9, Dusp5, Eno2, Epsti1, Etv3, Extl1, F11r, Fabp5, Fam177a2, Fcgr4, Fcrl5, Ffar2, Fgl2, Flnb, Foxp4, Fscn1, Fut4, Gadd45b, Galnt12,
Gbp2, Gbp3, Gbp5, Gca, Gfpt1, Glipr2, Gm26992, Gnb4, Gpr31b, Gtpbp1, H2-Eb2, H2-K1, H2-Q4, H2-Q5, H2-Q6, H2-Q7, H2-T10, H2-T22, Hmgn3, Hsh2d, Icam1, Icosl, Ifi206, Ifi208, Ifi213,
Ifi27l2a, Ifi44, Ifih1, Ifit2, Ifit3, Ifit3b, Iigp1, Il15, Il15ra, Il21r, Il2ra, Il4i1, Il7r, Irf1, Irf7, Iscu, Isg15, Kcna2, Kdr, Lad1, Lgals3bp, Lgmn, Lima1, Loxl3, Lrp8,
Ltb, Ly6a, Ly75, Lyst, M1ap, Marcksl1, Mical3, Mif4gd, Mllt6, Mmp25, Mreg, Ms4a6d, Mthfd2, Mthfsl, Mx1, Mxd1, Nck2, Nfe2l1, Nlrc5, Arc, Nr4a3, Nudt17, Oas1g, Oasl1, Oasl2,
Oprd1, P2ry14, Pakap, Papss2, Parp12, Pdcd1lg2, Pfkfb3, Pgap2, Phf11a, Phf11b, Phf11c, Phf11d, Phlpp1, Pira2-ps1, Pla2g4f, Plac8, Plscr1, Plxnc1, Pnkd, Poglut1, Prnp, Psme2, Ptprm, Rasal2, Relb,
Rgs12, Ric1, Rigi, Rnf114, Rnf19b, Rogdi, Rsad2, Rtp4, Samsn1, Scn4b, Sdhaf1, Sema6d, Sema7a, Serpina3g, Serpinb6b, Spic, Serpinb9, Sh3bp4, Siglece, Sinhcaf, Sipa1l1, Slc22a23, Slc4a8, Slco5a1, Slfn1,
Snn, Socs2, Sox4, Sp140l2, Spint1, Spint2, Spon1, Spsb1, Ssh1, Sspo, Stap2, Stat1, Ston2, Stra6l, Strip2, Swap70, Synpo2, Tap1, Tapbpl, Tbc1d17, Tbc1d4, Tcf7, Tent5c, Tes, Tgm2,
Tgtp1, Tmcc3, Tmem123, Tmem131l, Tmem150c, Tmem39a, Tmem63b, Tnfrsf4, Tnfrsf9, Traf1, Trafd1, Trim34a, Trim7, Tspan3, Tuba1a, Tubb2b, Uba7, Ube2l6, Vsig10, Zbp1, Zfp366, Zfp36l1, Zmynd15, Znfx1

Down-regulated or lower (249):
Map3k6, Btg2, Klf4, Naaa, Ago4, Mctp1, Pkdcc, Pacs2, Add3, Mcub, Il17ra, Cd209d, Clec4g, Evi5, Ddx3y, Emp3, Stard8, Fosl2, Dgkg, Hsd17b11, Ltb4r1, Fry, Sun1, Sgms1, Plxdc2,
Hpgd, Setbp1, Prkag2, Fcgrt, Eif2s3y, Emilin2, Dennd4c, Rin3, Abca9, Irf4, Zfp395, Fnbp1, Cfh, Abca6, Lmo1, Ptpro, Map3k9, Mob3b, Rnf150, Xylt1, Upb1, Tns1, Lgals3, Trim16, Dpep2,
Pdlim1, Stk10, Ncf2, Ccl6, Raph1, Tnfrsf13b, Kctd12, L1cam, Arhgap23, Fgfr1, Gas2l3, Septin11, Ticam2, Ccdc88c, Adgra2, Trappc5, Ryr1, Anxa5, Cybb, Celf4, Mmp28, Macf1, Pid1, Angptl2, Clec1a,
Rasgrp2, Jun, H2-DMa, Kdm5d, Uty, Crybg3, Ttc28, Lyz2, Camkk2, Niban2, Grk5, S100a10, Tpt1-ps3, Thbd, Krt80, Itgam, Trf, Sptbn1, Fcgr2b, Skint3, Kcne3, Zbtb16, Ldlrad3, Tmem268, Adrb2,
Cd33, Mgl2, Gan, Klf2, Stn1, Hepacam2, Cx3cr1, Cysltr1, Hlcs, Sfxn3, Unc119b, Zbtb20, Txnip, Adcy4, Prkce, Gas7, Lrp1, Nhsl2, Rab11fip5, Syne3, Il6ra, Tmem50b, Rasgrp4, Cd209a, Ctnnd1,
Ahnak, Fxyd5, Rbpj, Svil, Itgal, Alox5, Iqgap2, Ampd3, Padi2, Timp2, Vps13c, Aff3, Ier2, Fn1, Tiam1, Deptor, Arhgef18, Prkx, Tent5a, Galnt9, Il1rl1, Abcd2, Mrc1, Plec, Tiam2,
Cmtm3, Crim1, Bach2, Slc31a2, Selenop, Prkab2, Dab2, Syne2, Ly86, Pgm2l1, Itpr2, Gpr155, Wls, Sbk1, Cd300c, Il13ra1, Vcl, Adam15, Il1rl2, Chml, Ehd4, Ypel2, Aph1b, Dapk1, Plxdc1,
Capn2, Gramd4, Utrn, Ifngr1, Dusp3, Acss1, Lifr, Cd9, Ccpg1, Cd93, F13a1, Csf1r, Cd163, Pf4, Frrs1, Cd300lg, Stom, Notch1, Fcgr3, Cnr2, Zfyve9, Sft2d2, Zfp608, Rara, Zfhx3,
Serpinb10, Parvb, Adora2b, Serpinf1, Igf1r, Lrrfip2, Itgb3, Nol4l, Arhgap26, Gmfg, Klhl6, Zfp36l2, Clec10a, Apba1, Ppp3ca, Olfm1, Plekhg3, Cass4, Spata13, Ccr2, Cacna1e, Ubl3, Arhgef37, Cerk, Prag1,
Tcp11l2, Csad, Fosb, Cxxc5, Ptpre, Dym, Vwf, Ptgir, Atp1a3, Ssh2, Fam234a, Xdh, Ptgfrn, Man2a2, Itpr1, Tle1, Hrh1, Ear2, Fos, Apoe, Ccl9, Cd7, Slk, Hopx
